LJP006 BT20 24H-BI-2536-0.12
Homo sapiens, Enrichr library LINCS L1000 Chem Pert

Set type: genes differentially expressed after treatment with a drug or compound
Resource: https://clue.io/

Up-regulated or higher (66):
- ABAT (4-aminobutyrate aminotransferase)
- AGTR1 (angiotensin II receptor type 1)
- ALOX5AP (arachidonate 5-lipoxygenase activating protein)
- C14orf132 (chromosome 14 open reading frame 132)
- C5AR1 (complement C5a receptor 1)
- CADM1 (cell adhesion molecule 1)
- CCR1 (C-C motif chemokine receptor 1)
- CDKN1A (cyclin dependent kinase inhibitor 1A)
- CHI3L2 (chitinase 3 like 2)
- DDX3Y (DEAD-box helicase 3 Y-linked)
- DKK3 (dickkopf Wnt signaling pathway inhibitor 3)
- EDEM1 (ER degradation enhancing alpha-mannosidase like protein 1)
- FABP1 (fatty acid binding protein 1)
- FGF9 (fibroblast growth factor 9)
- FZD7 (frizzled class receptor 7)
- GAS6 (growth arrest specific 6)
- GJA1 (gap junction protein alpha 1)
- GNA15 (G protein subunit alpha 15)
- GPNMB (glycoprotein nmb)
- GSTZ1 (glutathione S-transferase zeta 1)
- H1-2 (H1.2 linker histone, cluster member)
- H2AC6 (H2A clustered histone 6)
- H2BC12 (H2B clustered histone 12)
- H2BC12L (H2B clustered histone 12 like)
- H2BC5 (H2B clustered histone 5)
- H3C10 (H3 clustered histone 10)
- HDGFL3 (HDGF like 3)
- HLA-DQA1 (major histocompatibility complex, class II, DQ alpha 1)
- HP (haptoglobin)
- IL13RA2 (interleukin 13 receptor subunit alpha 2)
- IL1RN (interleukin 1 receptor antagonist)
- KCTD12 (potassium channel tetramerization domain containing 12)
- LAMP3 (lysosome associated membrane protein 3)
- MAF (MAF bZIP transcription factor)
- MAST2 (microtubule associated serine/threonine kinase 2)
- MT1F (metallothionein 1F)
- MXRA7 (matrix remodeling associated 7)
- MYBL1 (MYB proto-oncogene like 1)
- NCALD (neurocalcin delta)
- NCAM1 (neural cell adhesion molecule 1)
- NCF2 (neutrophil cytosolic factor 2)
- NMU (neuromedin U)
- NPTX2 (neuronal pentraxin 2)
- NUSAP1 (nucleolar and spindle associated protein 1)
- PCDH9 (protocadherin 9)
- PDPK1 (3-phosphoinositide dependent protein kinase 1)
- PID1 (phosphotyrosine interaction domain containing 1)
- PMAIP1 (phorbol-12-myristate-13-acetate-induced protein 1)
- PRAF2 (PRA1 domain family member 2)
- PRKAR1A (protein kinase cAMP-dependent type I regulatory subunit alpha)
- RCAN1 (regulator of calcineurin 1)
- RNASE6 (ribonuclease A family member 6)
- RPS4Y1 (ribosomal protein S4 Y-linked 1)
- S100A8 (S100 calcium binding protein A8)
- SAT1 (spermidine/spermine N1-acetyltransferase 1)
- SDC2 (syndecan 2)
- SH3BGR (SH3 domain binding glutamate rich protein)
- SLC25A4 (solute carrier family 25 member 4)
- SLC26A2 (solute carrier family 26 member 2)
- SOX9 (SRY-box transcription factor 9)
- SPOCK1 (SPARC (osteonectin), cwcv and kazal like domains proteoglycan 1)
- STK38L (serine/threonine kinase 38 like)
- TIMP3 (TIMP metallopeptidase inhibitor 3)
- TPST2 (tyrosylprotein sulfotransferase 2)
- TSPAN7 (tetraspanin 7)
- TUFT1 (tuftelin 1)

Down-regulated or lower (77):
- ABLIM1 (actin binding LIM protein 1)
- ADGRG6 (adhesion G protein-coupled receptor G6)
- AKR1C1 (aldo-keto reductase family 1 member C1)
- AKR1C2 (aldo-keto reductase family 1 member C2)
- AKR1C3 (aldo-keto reductase family 1 member C3)
- ANXA11 (annexin A11)
- APOD (apolipoprotein D)
- AQP3 (aquaporin 3 (Gill blood group))
- BST2 (bone marrow stromal cell antigen 2)
- BZW2 (basic leucine zipper and W2 domains 2)
- CALB1 (calbindin 1)
- CALML5 (calmodulin like 5)
- CAST (calpastatin)
- CBR3 (carbonyl reductase 3)
- CD44 (CD44 molecule (IN blood group))
- CDH6 (cadherin 6)
- CDK4 (cyclin dependent kinase 4)
- COL1A2 (collagen type I alpha 2 chain)
- COL3A1 (collagen type III alpha 1 chain)
- COL6A2 (collagen type VI alpha 2 chain)
- CRYBG1 (crystallin beta-gamma domain containing 1)
- CYBA (cytochrome b-245 alpha chain)
- EFS (embryonal Fyn-associated substrate)
- EIF5A (eukaryotic translation initiation factor 5A)
- ELOVL6 (ELOVL fatty acid elongase 6)
- ENPEP (glutamyl aminopeptidase)
- FCHO1 (FCH and mu domain containing endocytic adaptor 1)
- FOLR1 (folate receptor alpha)
- FXYD5 (FXYD domain containing ion transport regulator 5)
- GBP2 (guanylate binding protein 2)
- GSTT1 (glutathione S-transferase theta 1)
- GUCY1A1 (guanylate cyclase 1 soluble subunit alpha 1)
- HMGCS2 (3-hydroxy-3-methylglutaryl-CoA synthase 2)
- HMOX1 (heme oxygenase 1)
- IDH1 (isocitrate dehydrogenase (NADP(+)) 1)
- IGF2BP3 (insulin like growth factor 2 mRNA binding protein 3)
- IKBKE (inhibitor of nuclear factor kappa B kinase subunit epsilon)
- IQGAP2 (IQ motif containing GTPase activating protein 2)
- JADE2 (jade family PHD finger 2)
- LGALS3BP (galectin 3 binding protein)
- MAGEA12 (MAGE family member A12)
- MAGEA3 (MAGE family member A3)
- MAGEA6 (MAGE family member A6)
- MCM3 (minichromosome maintenance complex component 3)
- MCM5 (minichromosome maintenance complex component 5)
- MDK (midkine)
- MME (membrane metalloendopeptidase)
- MPO (myeloperoxidase)
- NEFH (neurofilament heavy chain)
- NQO1 (NAD(P)H quinone dehydrogenase 1)
- NR2F1 (nuclear receptor subfamily 2 group F member 1)
- OLFM4 (olfactomedin 4)
- PERP (p53 apoptosis effector related to PMP22)
- PFKP (phosphofructokinase, platelet)
- PHLDA2 (pleckstrin homology like domain family A member 2)
- PLAAT4 (phospholipase A and acyltransferase 4)
- PLBD1 (phospholipase B domain containing 1)
- PLLP (plasmolipin)
- PLPP2 (phospholipid phosphatase 2)
- PRKCD (protein kinase C delta)
- PSCA (prostate stem cell antigen)
- PSMB10 (proteasome 20S subunit beta 10)
- S100A7 (S100 calcium binding protein A7)
- S100P (S100 calcium binding protein P)
- SLC11A2 (solute carrier family 11 member 2)
- SLPI (secretory leukocyte peptidase inhibitor)
- SORBS3 (sorbin and SH3 domain containing 3)
- SPINT1 (serine peptidase inhibitor, Kunitz type 1)
- SPON2 (spondin 2)
- SPP1 (secreted phosphoprotein 1)
- TFPI (tissue factor pathway inhibitor)
- TFPI2 (tissue factor pathway inhibitor 2)
- TNFAIP8 (TNF alpha induced protein 8)
- TSC22D3 (TSC22 domain family member 3)
- TSPO (translocator protein)
- UQCRH (ubiquinol-cytochrome c reductase hinge protein)
- WNT5A (Wnt family member 5A)
